# MBNL1 SHRNA MDAMB231 HUMAN GSE76487 RNASEQ

Organism: Homo sapiens
Source: Enrichr library TF Perturbations Followed by Expression
Set type: genes differentially expressed after knockdown, knockout, mutation or overexpression of the named gene
Resource: http://www.ncbi.nlm.nih.gov/geo/

Up-regulated or higher (264):
KLF6, STARD4, RPL19, ILF2, FAT1, LARS1, LDHA, CAV2, DNAJC21, MT2A, SBNO1, RNF213, ANXA3, ACSL4, HMGCR, RHOA, ACTN1, RPS19, PDE4D, RPS7, HYOU1, HSPA5, TTC3, MT-CO1, SKIC3,
SNAPC1, RPS17, ICE1, PRDX1, RPL39, PYGL, ARPC3, HSP90AA1, ATRX, UACA, NONO, ANXA1, UBB, RPL3, CSNK1A1, RPL27A, HSPH1, SUB1, IARS2, RTN4, H2AC19, SCRN1, MTCH1, FADS1, CALM1,
SPTBN1, HADHA, CNBP, PKM, ACLY, EIF2S3, MYL12B, H2AC14, RPL18, PJA2, ROCK2, COL12A1, DSP, MAP1B, RBM3, USP9X, CKAP5, SYAP1, HERC4, HIF1A, ACO1, VCP, TMSB4X, PRSS23, H2AC6,
GBE1, PSMA4, EEF1G, ARPP19, SEL1L, MYH9, ARPC1A, NPM1, CAPN2, CLIC1, CLTC, HUWE1, EIF4B, GARS1, BIRC6, OAT, AKAP12, CYP51A1, ACTG1, MYL6, SUMO1, DLEC1, ERBIN, FN1, CAV1,
PTTG1IP, RPS10, HMGCS1, SBDS, RPL34, FDFT1, RIMBP3B, PPIA, AKAP9, DLGAP5, TOP2B, SSB, ACTB, JAK1, PTEN, CNN3, SEPTIN7, SRP9, IFI16, PLS3, VMP1, RNASE12, LRPPRC, RPS4X, RCAN1,
GOLGA4, INSIG1, TMBIM6, PSMD2, LDLR, TXNIP, MAPK9, GOLGB1, AHNAK, CFL1, PRRC2C, OPTN, TCAF1, UGCG, H3-3B, RDX, HDLBP, SPANXB1, CALR, RPS21, PDIA6, NIPBL, TMSB10, VCL, ANXA2,
LRRFIP1, DHCR24, ARHGEF28, MYOF, MICAL2, HSP90B1, EPRS1, SERPINB1, UQCRB, HSP90AB1, MCL1, S100A10, BCAT1, TNC, REEP5, VDAC1, PDS5A, TMEM123, RPS24, EDIL3, ZC3H11A, CALD1, CCN1, RPS27, PHLDB2,
PGK1, DARS1, PPP1CB, HSPA9, UBC, KTN1, ARCN1, MYH10, OGFRL1, ANKRD28, SDHA, XAGE1B, PHF3, RANBP2, PABPC1, RPS27A, RPS11, FDPS, XAGE1A, SLC22A5, TASOR, ZBTB38, TARS1, APPL1, FLNB,
RPL9, SAE1, HNRNPH2, SPAG9, RPL36, TNNT1, EPB41L2, H2AZ1, SMC6, EEF1B2, NAMPT, ELOVL5, BLTP2, AFF4, RTCA, MSN, COL8A1, KRT19, MYL12A, PLK2, PTPN11, H2AC18, RPL5, BDNF, LBR,
EEA1, LIMA1, RPL23, TFRC, ANXA6, CALM2, PANK3, ATP11C, IQGAP1, RPS18, NEK7, PDCD4, RPS23, BLTP1, CRIM1, IDI1, MACF1, DST, PRPF40A, CD55, ARHGEF12, NRSN1, APP, TRIO, ALCAM,
SLC25A24, RPL27, LAMB3, PDIA4, TM4SF1, HNRNPA1, CCT5, HLA-A, ECT2, YWHAB, DNAJC1, H3-3A, EEF1A1, ABCA1

Down-regulated or lower (336):
ATP9B, ASPH, NUSAP1, NDUFS5, KPNA5, SACK1A, ATG3, CDK1, DNAJC10, SMC1A, ARHGAP29, DKC1, JAG1, SCGB3A2, PPP1CC, PLEKHB2, FRMD6, H3C12, SRD5A1, PICALM, RPS25, LMNA, DUSP6, RPL32, H4C11,
SHISA9, CMSS1, C4BPB, ADAMTSL3, EMP1, ENPP1, UNC80, FTH1, TUBA1C, FLNA, KCNB1, CANX, ANP32E, PNN, CDKN3, SERINC3, CTSC, MT-ND2, FRK, PRC1, CDKL5, GNRHR2, PA2G4, GBP4, USP1,
CTNNAL1, FGF13, SZT2, HNRNPU, SHPRH, STAG2, UBASH3B, KCNE4, XRCC2, ARF6, TEAD1, TUBA1B, CTNNB1, ZNFX1, NOP14, FAM111B, THUMPD1, CYP3A5, PLEC, FAM228B, ITGA3, EZR, HNRNPA1P54, XPO1, TMEM106B,
MAB21L3, CYB5R4, TIMP3, CCNE2, PRKAR1A, SEC31A, NQO1, FTO, NCAPG, CCDC144BP, RRBP1, ELOC, MYLK3, SPC25, CLN5, ODF2L, HTN1, PSMA6, KIF5B, ANKRD1, MCF2L2, UGT8, CALU, VPS13B, CDC6,
NEDD4, BLOC1S6, RPS6KA5, ITGA6, LRRK1, MTRNR2L12, KNTC1, CEP250, SPINK9, L2HGDH, HAT1, EIF4H, GRAMD4P3, ACOT11, RASEF, CCDC90B, ANTXR2, ASTN2, ANKRD36BP2, CYSLTR1, CLIC4, RILPL2, H1-2, SLC20A1, PLCG2,
MCFD2, B2M, ADAM32, CCDC125, RPL11, PARP15, HLA-DQA1, NUFIP2, KIAA1328, SUPT16H, MORC4, ORC4, NOP56, CCDC122, TBC1D8B, ASB3, RSL24D1, HNRNPR, CDC42, BZW1, SCD5, ERVW-1, DNTTIP2, XRCC5, PUS7L,
ARL6IP1, HNRNPK, H2BC5, OPHN1, PDE4DIP, CFAP54, PSMC1, EIF3C, ABCE1, RAP1B, PCNA, TSC22D1, LCLAT1, SMC2, CCT6A, PHLDA1, ZFP91, REL, MT-ND4, B4GALNT2, ANLN, CAPZA1, TMEM45A, NBPF9, CCND1,
SLC7A11, GNL2, CBX5, HMGB1P5, HMGN2, TACC1, RPL22, KIF2C, MDM2, ANXA5, ROCK1P1, REXO1L1P, HELB, SPTLC3, EIF4E, ZNF445, RIMBP3C, ZNF37A, CFAP69, TRIM56, MGAT4C, KPNB1, TRIM22, S100A2, TBL1XR1,
MCM4, SFPQ, ATL3, SRSF10, C2CD3, PGM5P2, TUBB2A, UGGT2, SULT1B1, PACRGL, RPSA, TMPO, STARD8, TPI1, INTU, H2AC13, NUCKS1, MIPOL1, NIBAN2, TBC1D32, RPL26, TCTN1, WTIP, PCSK5, SET,
MT-ND6, SOAT1, CENPF, S100A6, MT-CO3, RPL41, SLC35E3, LDHB, ZSCAN30, RAD21, DDX3X, ATXN3, RPL36A-HNRNPH2, DBNL, ZNF562, KLRD1, RPS3A, DHX9, AP2M1, XAF1, METTL21A, HDAC1, WDR74, RPAP2, NUCLEOLIN,
SMAD2, ZNF471, NASP, SLC16A2, ENO1, VIM, H2BC11, NDUFA9, ETFB, CSE1L, SLC25A21, SOD2, WDPCP, TFPI, NCAPD2, TOP2A, SERBP1, FTL, INO80C, NEGR1, RPL23A, HNRNPH1, ATP10B, PPME1, NACA,
CENPE, SF3A3, MT-CYB, HMGB2, UQCRH, CLSPN, NCEH1, ZNF354B, TMEM212, TXNRD1, WDR1, PEAK1, H2BC18, TOGARAM2, EIF6, STK33, CD63, ZNF26, CYB5R5, PCDHA4, USP33, MBNL1, H2BC4, DNAJB6, ATP1A1,
RPL12, GAPDH, RPL31, EBNA1BP2, YBX1, MCM8, HHLA1, MCM3, MT-ND1, CEP55, MT-ATP6, NAV3, YWHAZ, TMEM182, HNRNPA2B1, PKN1, SFT2D2, RPL23AP42, CCDC144A, THBS1, SRSF1, MYORG, SPATS2L, FSIP2, ITGB1,
SNW1, CFLAR, MT-ND5, SKINT1L, KYNU, EFHC1, CCNB1, ABCC9, TTC7B, RPL6, CSDE1

Study: GSE76487
